Set: FK-33-824
Species: Homo sapiens
Database: Enrichr library LINCS L1000 Chem Pert Consensus Sigs
Set type: genes differentially expressed after treatment with a drug or compound
Resource: https://maayanlab.cloud/sigcom-lincs/#/Download

Up-regulated or higher (249):
ABCA8, ABCB1, ACAT2, ACOT13, ACTR3, AEBP1, AGA, ALOX5, AP3S1, AQP9, ARG1, ASF1A, ATF1, B3GNT2, BAMBI, BCL2A1, BEX1, BEX4, BPI, C1D, C2CD2, C3AR1, CCL20, CCNB2, CD300A,
CD52, CD74, CD8A, CD9, CDC20, CDH1, CDKN3, CEACAM1, CEACAM6, CEACAM7, CEACAM8, CEMIP, CENPU, CGRRF1, CHGB, CHORDC1, CHST15, CKS1B, CKS2, CLC, CLCA1, CLDND1, CLIC5, CLU, CMC2,
CNIH1, CNOT4, COA1, COCH, COX7A2, COX7B, CPB1, CRABP2, CRLF3, CST7, CSTA, CTNND1, CTSD, CTSK, CX3CR1, CXCL12, CXCL8, CYCS, CYTIP, DCK, DDHD2, DEF8, DEFA4, DHRS2, DIMT1,
DIPK1A, DLK1, DNAJB9, DNAJC6, DNTT, DYNLT3, EAPP, EEF1E1, ELANE, ENC1, ENG, EPCAM, EREG, ESR1, EVI2A, FAM171A1, FCER1G, FCGR3B, FCN1, FKBP1B, FPR1, FRMD4B, FRZB, FXYD3, GALNT1,
GCA, GGH, GMFG, GNG4, GOLT1B, GPM6B, GSTO1, HBD, HCLS1, HIGD1A, HILPDA, HLA-DQA1, HMGN4, HP, HSPA2, HTRA1, IFNGR1, IGLL1, IKZF1, IL1R2, INHBA, IPO13, ITGA4, ITGAE, ITGAM,
ITGB1BP1, ITGB3BP, JMJD6, KIF1A, KLHL2, KLK6, KRCC1, KRT15, KRT19, KRT23, KRT5, LAMP5, LAPTM5, LCN2, LEF1, LPAR6, LSM1, LTBP1, LTF, LXN, LYPLA1, LYZ, MAD2L1, MAGEA3, MAL,
MARCKS, MLF1, MMD, MMP8, MMP9, MNDA, MRPL35, MRPS30, MYB, NAMPT, NAT1, NEFH, NELL2, NIT2, NUP37, OLFM4, OPN3, ORC5, PAK1IP1, PCK1, PCNA, PDCD10, PEG3, PELI1, PHLDA1,
PID1, PKP2, PPID, PPOX, PRKAR2B, PRTN3, PSMA6, PTGER2, PTPRN2, PYCARD, RAP1A, RAP1GDS1, RAPGEF5, RBP1, RDH14, RGS10, RGS4, ROBO1, RPA3, RPL26L1, S100A12, S100A4, S100A8, S100A9, S100P,
SAMSN1, SCG2, SCGB2A1, SDHAF3, SERINC5, SH2B3, SLC14A1, SLC2A1, SLC38A2, SLC5A6, SLPI, SNAI2, SNAP25, SNRPG, SPON1, SRGN, SST, STEAP1, STK10, STMN2, SYT1, TAC1, TARP, TBXA2R, TCEAL1,
TCF21, THAP12, THBS1, THBS2, TMEM14A, TMEM14B, TMPO, TPM4, TRMT61B, TSPAN13, TSPAN7, TVP23B, TXNDC9, TYROBP, UNC50, USP7, VCAM1, VRK1, VSNL1, WASHC3, WIPF1, WT1, WTAP, YME1L1

Down-regulated or lower (246):
ABCC3, ABHD4, ACKR3, ACO1, ACP2, ACSF2, ACTA1, ACTB, ACTC1, ACTG2, ADAM28, ADAMTS5, AGPAT2, AHCYL1, AIM2, AK4, AKAP1, AKR1B10, ALDH6A1, AMDHD2, ANK3, ANKRD10, ANOS1, AP3D1, APLP2,
APOL1, ASAP3, ASPH, ATAD2, ATP1A1, ATP5F1D, ATP6V0E2, BAD, BAG3, BCL6, BIN1, BST2, CA2, CACNA1D, CASQ2, CBX6, CCL22, CCL8, CCN1, CCN2, CCNL2, CD151, CD40, CDC25B, CDC37,
CDK5RAP3, CDKN2C, CERS4, CHST3, CKM, CLIP3, COL15A1, COL4A2, COL4A3, COL9A2, CRYAB, CST3, CTSH, CX3CL1, CXCL9, CYP27B1, DAPK1, DDAH1, DES, DIO2, DLC1, DMD, DPP4, DRAM1, DST,
E2F2, ECHS1, EEF1D, EEF2, EIF3G, ENO3, EPS8, ERP29, F13A1, FAM50A, FBLN2, FBN2, FBP1, FBXL12, FHL1, FLNA, FNDC3B, FSTL1, FZD5, GANAB, GAREM1, GBP2, GGT1, GGTLC1, GNAS,
GOLGA8A, GOLM1, GPC3, GPC4, GPI, GRB14, GSDME, HELLS, HLA-DOB, HOMER1, HOOK2, IDE, IDO1, IFRD2, IGF1R, IGSF3, IKBKE, IL32, IMPA2, INAVA, INPPL1, INSR, ITGA3, ITGA7, JADE1,
KANK2, KCNJ16, KLHL41, KYNU, LAMP3, LIMA1, LMO3, LMO4, LONP1, LPP, LRIG1, MACF1, MAOB, MAP3K7CL, MCL1, MET, MGLL, MITF, MN1, MSX1, MTMR11, MYBPC1, MYH3, MYL1, MYL2,
MYOZ2, NACC2, NAV2, NBPF10, NFIB, NID1, NKX2-1, NONO, NUPR1, P3H2, P4HB, PACSIN2, PBX1, PBX3, PCBP2, PDE4DIP, PDGFC, PDZK1IP1, PLA2G2D, PLAAT3, PLAGL1, PLCE1, PLEKHA5, PLXNB2, PNMA2,
POSTN, PPFIBP2, PRMT1, PROM1, PRPF31, PTP4A3, RAB11FIP3, RAB29, RASSF4, RBM34, RBM47, RBMS1, RBPMS, RERE, RGS13, RHOBTB3, RNF128, RNH1, RPN2, RTL8C, S100A10, SAMD4A, SASH1, SDC4, SEC61A1,
SEL1L3, SETBP1, SETD5, SFRP1, SFTPA2, SGCG, SLC24A3, SLC25A1, SLC25A6, SLC34A2, SLC4A4, SLC7A7, SLIT2, SNRNP70, SOBP, SOX11, SOX9, SPOCK1, SRC, SSBP2, STUB1, STXBP2, SULT1C2, TAGLN2, TBL1X,
TCIM, TENT5A, TGM2, TNFRSF10B, TNFSF10, TNIK, TNNC1, TNNC2, TNNI1, TPM2, TRIP10, TRIP6, TRPM4, TTN, TUBB6, UBXN7, WDR13, WEE1, YBX3, ZBTB18, ZNF589
